# CPC007 PC3 6H-emetine hydrochloride-10.0

Organism: Homo sapiens
Source: Enrichr library LINCS L1000 Chem Pert
Set type: genes differentially expressed after treatment with a drug or compound
Resource: https://clue.io/

Up-regulated or higher (194):
CLDN7, LDB3, C11orf71, GPR107, IPO4, CD24, EZH2, CALM1, EHMT1, ATPAF2, ACO2, ELF5, ZNF253, AGK, CCL5, ODR4, ATP5F1D, HNF4G, CDK16, GOLGA2, HDAC6, GZMA, CAMK1G, HDC, KCNJ16,
BAP1, JPT2, BECN1, NR1H2, PSIP1, GTF2E2, APOE, IL1R1, CLN8, NABP1, GYPA, OGFRL1, DTNA, KIF5C, AP2S1, P4HA2, GATA4, EMC7, APOB, GALNS, CRYGB, FRY, LDLRAD4, SZRD1, HFE,
CCDC59, ITPR1, IL13RA1, SMNDC1, C6orf62, ATP1A1, ANGPTL2, TCERG1, ATF1, B4GALT4, CEP104, PSME3IP1, FGF13, PEX1, RAD50, CDKN1C, CERS4, CALU, EIF1AX, PRCP, AOX1, CACNG5, RAB3GAP2, ADAM11, CCDC6,
COPZ2, FAM174C, ABCF2, ALDH7A1, PNP, ZDHHC8BP, BEX4, P4HTM, CEP164, PAX8, APMAP, HLA-DRA, UBQLN2, FBXL12, UGCG, CRK, GRM5, HOPX, H2BC4, CAV2, NOX4, SPAG7, CASP6, FFAR2, BIN3,
PHKB, DYRK2, ATXN10, CENPF, CD244, LOXL3, EN2, CSTF2T, NOS3, TMEM230, PSMD9, PTPRF, ARID4B, EI24, BIN2, CXCR5, ERAP1, CYP4A11, ARF3, CRYGC, CRYGA, DUSP1, CA4, CDC14B, BIN1,
FZD3, IPO13, SHB, FOXC2, KCNK5, NUDT7, PLEKHH3, ENPP1, FGF6, CCND2, CREB3L1, CHD8, PWP1, GGCX, GGA2, SYK, DYSF, ARHGEF17, FMO2, HIP1R, HLA-DOA, CREB1, TMCO1, CCR9, CGGBP1,
HKDC1, CARMIL1, TSKU, TFDP1, CAV1, LRPAP1, ATP2C1, DSTN, BLMH, ESR1, ART1, ARID5B, FAM149B1, CACNG4, HNRNPH3, QKI, HNF4A, RAP1GAP, OGFOD1, AQP1, ITPR2, CHORDC1, NEDD4L, AMDHD2, RNF167,
DLEC1, CXCR4, EHD1, ITGA6, EPB41L2, ATP2B1, SORBS3, TAF1A, GNAT1, NRCAM, HOMER2, HAVCR1, BAG4, CAPN10, EPHA3, DHRS7, FJX1, XPNPEP2, ADM

Down-regulated or lower (123):
SPDL1, PDLIM1, CCDC85B, OLFML2B, CLTA, ACAA1, SGSH, RFX5, CNOT8, AFF1, CR2, SBSPON, HSP90B1, ESR1, ERN1, HUS1, STX1A, IGHM, CYP2A6, ITGB3, C1GALT1, LINC01565, EPB41L1, CLEC1B, H2BC8,
NUP42, ALDH9A1, CD68, FGFR3, ATP8B2, VCAN, BABAM2, NEU2, DNAJC12, DNAH3, CUL3, DNAJB1, TRIM2, EVA1B, LAMB4, HFE, CD55, PRPF18, CLEC16A, TMEM258, CRK, AHCYL2, XK, BBS4, GTF2H3,
GNRHR, AMZ2, RPL39L, EPS15, ELK4, PAPPA2, PYY, FAM182B, G3BP2, TSPAN3, GRID2, QTRT2, MAPKAPK2, EID1, DLG3, ATP5MG, DICER1, NCK2, AKAP13, SIKE1, RSRP1, IDUA, PTGDR, PTPRC, NKAPD1,
COPB2, JMJD7, LYRM1, CNPPD1, PTK2, GTF2I, SINHCAF, C1orf56, HEPH, RUVBL1, ADAM28, OGT, EZR, KNL1, CENPN, GNG10, ARSL, PRR16, TSR3, CD86, PPAN, ERAL1, SPINK2, DEPDC5, RAB21,
C6orf47, EED, DRP2, PTPRCAP, CABP5, HLA-DMA, ALDOA, GTF3A, THRA, KERA, RUSF1, CIZ1, CLASP2, ETHE1, IFNA14, FASTKD1, BIRC2, EML3, CD8A, DSP, COL11A2, HSPH1, CENPC
